GSE67266_2_v_1_etoposide_mouse
Mus musculus (genes given as human orthologs), Harmonizome dataset RummaGEO Drug Perturbation Signatures

wt eto 1h rep etoposide (20µm) replicate /variation vs mk2/2 ko eto rep etoposide (20µm) replicate /variation mk2/3 (RummaGEO, )

Study: GSE67266
Link: https://rummageo.com/term-search?q=GSE67266
Set type: drug perturbation
Association: gene-drug perturbation associations by differential expression of gene following drug perturbation
Measurement: gene expression by RNA-seq

Increased expression (11):
- CD34 (CD34 molecule)
- CHI3L1 (chitinase 3 like 1)
- COL6A6 (collagen type VI alpha 6 chain)
- CTSE (cathepsin E)
- DLK1 (delta like non-canonical Notch ligand 1)
- FABP3 (fatty acid binding protein 3)
- IMPACT (impact RWD domain protein)
- NDUFA11 (NADH:ubiquinone oxidoreductase subunit A11)
- NNT (nicotinamide nucleotide transhydrogenase)
- SCPEP1 (serine carboxypeptidase 1)
- TRNP1 (TMF1 regulated nuclear protein 1)

Decreased expression (24):
SACK1F, PARP3, HAPLN1, BMP5, SLPI, CSGALNACT1, ARSJ, LHX2, RPL29, PAFAH1B2, ENPP2, COL9A1, MLH1, PTH1R, SEC16B, MMP13, PKHD1L1, PLXNB3, MAPKAPK2, ITIH2, C1QTNF2, WT1, TSPAN13, CAV3
